Set: Idarubicin (hydrochloride)_SW1417
Species: Homo sapiens
Database: Harmonizome dataset Tahoe Therapeutics Tahoe 100M Perturbation Atlas
Description: Idarubicin (hydrochloride) perturbation in SW1417 cell line (Tahoe Therapeutics)
Set type: drug perturbation
Association: gene-drug perturbation associations by differential expression of gene following drug perturbation
Measurement: gene expression by RNA-seq

Increased expression (100):
FTH1, RPS6, EZR, FTL, PABPC1, GAPDH, BCL2L1, AGAP1, LOC102724023, NFAT5, CEMIP, HSP90AB1, HSPA5, PPP1R15A, SDK1, EGR1, IFRD1, NCEH1, HM13, SYNE2, EHBP1, UBE2C, MAN1A1, AKAP12, EIF1,
HSPA8, CUX1, RPL4, GMDS, SMURF2, MAML2, HSP90AA1, DSPP, CDK13, RPLP1, EIF3A, FAT1, FNDC3B, ZNRF3, ZMYND8, GOLGB1, IGF2BP2, GNAS, JMJD1C, HSP90B1, PRRC2B, GTF2IRD1, RAD51B, MAP4, RPL37A,
BRD2, TBC1D5, DCBLD2, RABGEF1, RPS2, TPT1, VGF, RALY, CLIP2, TCF7L2, SEMA3B, RPS12, PATJ, SYAP1, CSNK1A1, ANKRD11, FOSB, LAMB3, PRRC2C, SLC7A5, GPHN, LRRFIP1, EPB41L1, HSPA9, CDC42BPA,
ROCK2, FRMD5, EEF1G, NRP1, RPS8, RPL13A, ASH1L, NOP58, RPL26, P4HB, ETV6, ZBTB38, EEF2, PARD3B, MYO1E, SLC12A2, VOPP1, GOLGA4, ZFP36L2, RPS17, CTBP2, RRBP1, SPTY2D1, FBXO11, EXOC4

Decreased expression (100):
- HNRNPA2B1 (heterogeneous nuclear ribonucleoprotein A2/B1)
- KRT8 (keratin 8)
- EIF4G2 (eukaryotic translation initiation factor 4 gamma 2)
- ITGB1 (integrin subunit beta 1)
- CD46 (CD46 molecule)
- STT3B (STT3 oligosaccharyltransferase complex catalytic subunit B)
- RNF213 (ring finger protein 213)
- DDX5 (DEAD-box helicase 5)
- RAD21 (RAD21 cohesin complex component)
- FXR1 (FMR1 autosomal homolog 1)
- EPS8 (EGFR pathway substrate 8, signaling adaptor)
- PERP (p53 apoptosis effector related to PMP22)
- GPRC5A (G protein-coupled receptor class C group 5 member A)
- POTEF (POTE ankyrin domain family member F)
- RYBP (RING1 and YY1 binding protein)
- CCNL1 (cyclin L1)
- FAM3C (FAM3 metabolism regulating signaling molecule C)
- CST3 (cystatin C)
- B4GALT5 (beta-1,4-galactosyltransferase 5)
- RBM33 (RNA binding motif protein 33)
- MYOF (myoferlin)
- CAPZA2 (capping actin protein of muscle Z-line subunit alpha 2)
- VAPA (VAMP associated protein A)
- MKLN1 (muskelin 1)
- PICALM (phosphatidylinositol binding clathrin assembly protein)
- RHEB (Ras homolog, mTORC1 binding)
- MATR3 (matrin 3)
- EZH2 (enhancer of zeste 2 polycomb repressive complex 2 subunit)
- STK4 (serine/threonine kinase 4)
- B2M (beta-2-microglobulin)
- SLC25A36 (solute carrier family 25 member 36)
- CCND1 (cyclin D1)
- XPO1 (exportin 1)
- LDHA (lactate dehydrogenase A)
- GSK3B (glycogen synthase kinase 3 beta)
- NKTR (natural killer cell triggering receptor)
- TOP1 (DNA topoisomerase I)
- OSBPL3 (oxysterol binding protein like 3)
- ARHGAP12 (Rho GTPase activating protein 12)
- KRT18 (keratin 18)
- AFDN (afadin, adherens junction formation factor)
- CAPRIN1 (cell cycle associated protein 1)
- GLS2 (glutaminase 2)
- SLC20A1 (solute carrier family 20 member 1)
- USP9X (ubiquitin specific peptidase 9 X-linked)
- EIF4A2 (eukaryotic translation initiation factor 4A2)
- OGA (O-GlcNAcase)
- TFG (trafficking from ER to golgi regulator)
- ZNF292 (zinc finger protein 292)
- SNX9 (sorting nexin 9)
- TEAD1 (TEA domain transcription factor 1)
- EPCAM (epithelial cell adhesion molecule)
- KDM3A (lysine demethylase 3A)
- OLA1 (Obg like ATPase 1)
- CTNNB1 (catenin beta 1)
- WSB1 (WD repeat and SOCS box containing 1)
- PARD6B (par-6 family cell polarity regulator beta)
- SUCO (SUN domain containing ossification factor)
- PTEN (phosphatase and tensin homolog)
- ATP2C1 (ATPase secretory pathway Ca2+ transporting 1)
- UBE2H (ubiquitin conjugating enzyme E2 H)
- PPDPF (pancreatic progenitor cell differentiation and proliferation factor)
- NCKAP1 (NCK associated protein 1)
- ACSL3 (acyl-CoA synthetase long chain family member 3)
- MTMR3 (myotubularin related protein 3)
- LUC7L3 (LUC7 like 3 pre-mRNA splicing factor)
- MAPK8 (mitogen-activated protein kinase 8)
- UBE2V1 (ubiquitin conjugating enzyme E2 V1)
- ATP13A3 (ATPase 13A3)
- HNRNPA3 (heterogeneous nuclear ribonucleoprotein A3)
- ARHGEF12 (Rho guanine nucleotide exchange factor 12)
- KMT2E (lysine methyltransferase 2E (inactive))
- SRPK2 (SRSF protein kinase 2)
- USP3 (ubiquitin specific peptidase 3)
- CLDN1 (claudin 1)
- FMR1 (fragile X messenger ribonucleoprotein 1)
- WTAP (WT1 associated protein)
- MDM2 (MDM2 proto-oncogene)
- RALGAPB (Ral GTPase activating protein non-catalytic subunit beta)
- AZIN1 (antizyme inhibitor 1)
- ARRDC3 (arrestin domain containing 3)
- COPB2 (coat protein complex I subunit beta 2)
- KDM7A (lysine demethylase 7A)
- ECT2 (epithelial cell transforming 2)
- SEPTIN7 (septin 7)
- PCLO (piccolo presynaptic cytomatrix protein)
- KLHL24 (kelch like family member 24)
- CD47 (CD47 molecule)
- MB21D2 (Mab-21 domain containing 2)
- TRPC4AP (transient receptor potential cation channel subfamily C member 4 associated protein)
- UBR5 (ubiquitin protein ligase E3 component n-recognin 5)
- ZMYM2 (zinc finger MYM-type containing 2)
- THOC2 (THO complex subunit 2)
- HNRNPD (heterogeneous nuclear ribonucleoprotein D)
- HNRNPH1 (heterogeneous nuclear ribonucleoprotein H1)
- ZDHHC20 (zDHHC palmitoyltransferase 20)
- BTRC (beta-transducin repeat containing E3 ubiquitin protein ligase)
- UBA6 (ubiquitin like modifier activating enzyme 6)
- ITCH (itchy E3 ubiquitin protein ligase)
- CNBP (CCHC-type zinc finger nucleic acid binding protein)
